Organism: Homo sapiens
Source: Enrichr library MCF7 Perturbations from GEO
Set type: genes differentially expressed in MCF7 cells after a perturbation
Resource: http://www.ncbi.nlm.nih.gov/geo/

Up-regulated or higher (389):
ACOT13, ACTB, ADAR, ADI1, ADIPOR2, ADRM1, AHSA1, AIFM1, AIMP2, ALCAM, ALDH9A1, AMIGO2, ANXA2, AP2M1, AP2S1, AP3S1, APEX1, APPBP2, ARF5, ARL6IP1, ARL8B, ARMCX6, ARPC1A, ATIC, ATOX1,
ATP5F1B, ATP5F1C, ATP5MC1, ATP6V0D1, ATP6V1A, ATP6V1E1, ATP6V1F, AURKA, BANF1, BASP1, BCAP31, BEX3, BIRC6, BLVRB, BRIP1, BUB3, CAPNS1, CBX1, CCDC47, CCNG1, CCT2, CCT3, CCT4, CCT5, CCT7,
CCT8, CD9, CDC123, CDC25B, CDKN1B, CERS2, CHMP2A, CKS1B, CLDN3, CLDN7, CLIC1, COPG1, COPS3, COX6B1, COX8A, CSE1L, CSNK2B, CSTB, CYB561, DAD1, DAP3, DARS1, DBI, DCTN6, DCTPP1,
DDOST, DDX1, DDX21, DECR1, DHX15, DHX40, DKK1, DNAJA1, DNAJB11, DRG1, DSP, DYNC1I2, DYNLT3, EBPL, EEIG2, EIF2S2, EIF3CL, EIF3E, EIF3H, EIF3I, EIF4A3, EMC4, ENO1, ENY2, EPRS1,
ERH, ERP29, F8A1, FAM162A, FBL, FBP1, FIBP, FIS1, GAPDH, GARS1, GDI2, GHITM, GLO1, GPI, H2AC19, H2BC12L, H2BC21, H2BC5, HACD3, HDAC1, HENMT1, HEXB, HIF1A, HIGD1A, HIGD2A,
HINT1, HK1, HMGB3, HMGN2, HMMR, HNRNPA1L2, HSD17B10, HSP90AA1, HSP90AB1, HSP90B1, HSPB1, HSPH1, IARS1, IDI1, IFITM2, IFITM3, ILF2, INTS2, IQGAP1, ISG15, JPT1, KIF5B, KLHDC2, KRT18, KRT8,
KTN1, KYNU, LAMTOR5, LCMT1, LDHA, LMNB1, LRRC47, LTA4H, MAGED1, MAPK6, MAPRE1, MCM3, MDH1, MEA1, MED13, MFSD1, MGME1, MGP, MGST1, MIF, MLH1, MLPH, MORF4L1, MORF4L2, MPHOSPH10,
MREG, MRFAP1L1, MRPL27, MRPL3, MRPL49, MRPL53, MRPS21, MRPS23, MRPS24, MRPS33, MRPS35, MSRB1, MT2A, MTIF2, MYO5C, NAA38, NAGK, NARS1, NBPF10, NBPF11, NBPF14, NBPF15, NBPF9, NDUFA13, NDUFS3,
NDUFS6, NEDD8, NELFCD, NFE2L1, NFKBIA, NHP2, NIT2, NME1-NME2, NOL11, NOL8, NONO, NOP10, NRAS, NUDT5, NUP107, NUP37, OST4, OXA1L, OXSR1, PAIP2, PAPSS1, PBK, PCBP1, PCMT1, PCP4,
PFDN2, PFN2, PGAM1, PGRMC1, PLK2, PNPLA8, PNPT1, PNRC2, POLR2G, POLR2H, POLR2J, PPIA, PPP1CA, PPP4C, PRC1, PRDX1, PRDX6, PRKAR1A, PRPF3, PRPF4, PRPF6, PRPF8, PSMA1, PSMA6, PSMB4,
PSMB5, PSMB6, PSMB7, PSMC1, PSMC3, PSMC5, PSMD1, PSMD10, PSMD12, PSMD14, PSMD2, PSMD4, PSMD8, PSME1, PTDSS1, PTTG1, RAB25, RAC1, RAE1, RAN, RASEF, RBBP7, RBX1, RCC2, RDX,
REEP5, RHOA, RHOC, RNASEK, RNPS1, RPL13A, RPL22, RPL23A, RPL3, RPL9, RPLP0, RPN2, RPS14P3, RPS5, RRAGA, SACK1B, SCRN1, SEC13, SEC31B, SELENOS, SELENOT, SELENOW, SEM1, SEMA3C, SERINC3,
SERPINH1, SET, SETP4, SF3B1, SF3B5, SF3B6, SIVA1, SLC25A3, SLC38A1, SLC38A2, SLC39A6, SLC6A14, SLC7A2, SMARCD2, SMC4, SNHG1, SNHG16, SNHG32, SNHG6, SNRPB, SNRPC, SNRPD2, SNRPF, SOD1, SPAG7,
SPINT2, SPPL2A, SRI, SRP14, SRP54, SRP68, SRSF9, SSB, STARD7, STRA13, SUPT16H, SUPT4H1, SYAP1, SYTL2, TACSTD2, TALDO1, TATDN1, TAX1BP1, TBC1D9, TBCB, TCEAL3, TCEAL4, TERF2IP, THOC3, TIMP1,
TMEM205, TMEM258, TMEM59, TOMM6, TOMM7, TOP2A, TPM1, TRIAP1, TRIM33, TRMT112, TSG101, TSTD1, TUBB, TUBB4B, TXNDC5, UBB, UBC, UBE2A, UBE2C, UBE2N, UBE2T, UBXN4, UGP2, UQCRFS1, UQCRH,
USP11, UTP3, VDAC2, WDR82, WDR83OS, XRCC5, XRCC6, YIF1A, YME1L1, ZFYVE21, ZMAT2, ZNF286B, ZNG1A, ZWINT

Down-regulated or lower (211):
ABRACL, ACTG1, ACTL6A, AGR3, AREG, ATP1B1, ATP5F1E, ATP5ME, ATP5MJ, ATP5MK, BAMBI, C1QBP, CA2, CBX3, CBX4, CD24, CD63, CDIPT, CEBPB, CMC1, CNIH1, COMMD6, COX7A2, CYFIP1, DCAF6,
DCPH1, DPM1, DSTN, DYNLL1, EEF1A1, EEF1B2, EEF1D, ENOPH1, EPCAM, ETFA, FAM120A, FTH1P5, FUBP3, FUNDC1, FXYD3, GATA3, GDF15, GLUL, GOLPH3, GPX4, GTF3C6, H1-0, H2AZ1, H3P6, HMGB2,
HMGN1, HNRNPA0, HNRNPC, HNRNPH1, HNRNPK, HSCB, HSPA1A, HSPA1B, HSPA8, HSPE1, ID1, ID2, IER3, IER5, IRF2BPL, ISOC1, JUP, KLF10, KRT6A, LASP1, LDOC1, LGALS3, LOC728825, LRATD2, LSM5,
MAL2, MARCKSL1, MDH2, MIR1244-3, MIR21, MPLKIP, MRFAP1, MRPL33, MRPL9, MSMO1, MT-CO1, MT-CO2, MT-CO3, MT-ND3, MT-ND4, MT-ND6, MYL12A, MYL12B, MYL6, NACA4P, NAF1, NDUFAB1, NDUFB9, NDUFC1, NDUFS5,
NDUFV3, NET1, NGRN, NME1, NPTN, NR2F2, NUDT19, OAZ1, PABPC3, PARD6B, PCLAF, PCNA, PDLIM1, PERP, PFDN4, POLR2K, PPIB, PPM1D, PRDX4, PRMT6, PRR11, PRR13, PRSS23, PRXL2A, PSMA4,
PTMA, PTMAP5, RAB1A, RNF11, RPL10A, RPL22L1, RPL24, RPL26, RPL27, RPL28, RPL34, RPL35, RPL35A, RPL36, RPL36A, RPL37, RPL39, RPL41, RPL5, RPL7, RPLP1, RPS11, RPS13, RPS15A, RPS2,
RPS20, RPS23, RPS24, RPS25, RPS27, RPS27A, RPS27L, RPS29, RPS3A, RPS4X, RPS7, RPS8, RPS9, RPSA, S100A11, S100P, SAC3D1, SAT1, SDCBP, SFN, SLC25A24, SLC25A5, SLC27A6, SLC7A5, SLIRP,
SMG1P5, SMIM14, SMNDC1, SNRPE, SNRPG, SPIN4, SRP9, STRAP, STUB1, SUB1, SUMO2, TBCA, TFF1, THOC7, TIMCC, TMA7, TMBIM4, TMEM123, TMEM14B, TMEM14C, TMEM64, TMSB4X, TOB1, TPD52L1, TPT1,
TSPAN13, UBA2, UBE2E3, UBL5, UCP2, UQCRB, USP32P2, VAMP7, WAC-AS1, XBP1, YWHAE

Set: ARGHDIB siRNA 96 hrs GSE53668 mcf7:303
Study: GSE53668
